Genes Changed In Ciliated Ependymal Cells Of zQ175DN Vs WT PMID32681824
Mus musculus, Enrichr library HDSigDB Mouse 2021

Study: PMID:32681824
Set type: gene signatures collected for Huntington's disease research
Resource: https://www.hdinhd.org/

Genes (417):
Aatf, Acat1, Adamts20, Adgrb3, Adk, Agbl3, Ahdc1, Ak9, Akap6, Akt3, Alcam, Aldoa, Ambra1, Amotl2, Ank2, Ankrd12, Ankub1, Ap3d1, Appl2, Arhgap18, Arhgef26, Arhgef33, Arhgef4, Arid1a, Arl13b,
Arl3, Armc2, Armc9, Arvcf, Ash1l, Asic2, Atp2b1, Atp6v0b, Atxn1, B3galt1, Baiap2, Bcar3, Bcas3, Bcl9, Brinp3, Cab39l, Cabcoco1, Cacna1a, Cacna1d, Cacna2d3, Cacnb2, Cadm2, Cadps, Cald1, Calm1,
Camk2n1, Carmil1, Ccdc88c, Cdh12, Cep112, Cep164, Cep290, Cers6, Cfap44, Cfap46, Chchd6, Chd4, Chd5, Chd8, Chn2, Cit, Cmss1, Cntn1, Cntn4, Cntnap2, Cox10, Crim1, Cst3, Ctdsp2, Ctdspl,
Ctif, Ctnna2, Ctnnd2, Cttnbp2, Cux1, Cwf19l2, Daam1, Dab1, Dach1, Dalrd3, Dcakd, Dcc, Ddr1, Ddx5, Dgkb, Dgkd, Dip2b, Dip2c, Dlg2, Dnah2, Dnah6, Dnah9, Dok6, Dpp6, Drc8,
Dtna, Dtnb, Dync1h1, Dync2h1, Dynll1, Eea1, Eif4g3, Eml5, Eml6, Enpp5, Epha6, Ephb1, Eri3, Erich3, Etnppl, Fam168a, Fam76a, Fars2, Fau, Fbf1, Fbxl17, Fer, Fgf12, Fhit, Fnbp1,
Fnbp4, Foxn3, Foxo1, Frmd4a, Frmd4b, Frmd5, Frs2, Fto, Fzd3, Gabrb3, Gabrg3, Galk2, Galnt13, Git2, Glt8d1, Gmds, Gnas, Gpatch8, Gpc6, Gpm6a, Gpr88, Gria1, Gria3, Grid2, Grik4,
Grip1, Grm7, Gulp1, Hdac9, Hipk1, Hnrnpll, Homer1, Hs2st1, Hs6st3, Id4, Ift56, Ift74, Igf1r, Igsf11, Il1rapl1, Insr, Invs, Itpkb, Itpr1, Jakmip2, Jmjd1c, Kcnd2, Kcnip4, Kcnq5, Kctd16,
Kdm4c, Kif13b, Kif17, Kif1b, Kif26b, Kif3a, Klf7, Klhl29, Klhl3, Krit1, Larp1, Lgi1, Lingo2, Lmntd1, Lrp1b, Lrrc1, Lrrc45, Lrrc4c, Lrrc7, Lrrtm4, Lsamp, Luzp1, Macf1, Macrod2, Magi1,
Maml2, Maml3, Man1a2, Mapk4, Mapre2, Mcu, Mdga2, Meis2, Metap1d, Mib1, Mmp16, Mms19, Mns1, Mog, Mpp7, Mpzl1, Mro, mt-Atp6, mt-Co1, mt-Co2, mt-Co3, mt-Cytb, mt-Nd1, mt-Nd2, mt-Nd3,
mt-Nd4, mt-Nd4l, mt-Nd5, Mtus2, Mtx1, Myo1d, Myo5a, Nav2, Nbea, Ncam1, Ncam2, Ncoa2, Ndc1, Nedd4l, Negr1, Nek11, Nfix, Nfkb1, Nipbl, Nkain2, Nlgn1, Nphp4, Nr3c2, Nrbp2, Nrg1,
Nrg3, Nrxn1, Nrxn3, Nsd1, Nsf, Nxn, Odad4, Olfm3, Ophn1, Oxct1, Oxr1, Pbx1, Pbxip1, Pcdh9, Pclo, Pcmtd2, Pde4d, Pde6h, Penk, Phactr1, Phka1, Pikfyve, Pja2, Plcb1, Plcb4,
Plp1, Plpp3, Plxna4, Ppp1r12a, Ppp6r2, Prdx5, Prkag2, Prkcb, Prrt1, Psd3, Psmd11, Ptprd, Ptprg, Ptprm, Pura, Rab10, Rapgef1, Rasgrf1, Rbck1, Rbfox1, Rbm28, Rbm6, Rbms3, Rccd1, Rfx4,
Rgs12, Rgs22, Rgs9, Rmdn1, Rnf114, Rnf152, Rnf213, Rnf32, Robo1, Robo2, Rora, Rpgr, Rreb1, Rtn4, Safb2, Sclt1, Sema6d, Setd4, Setd5, Sgcz, Sh3glb1, Shisa9, Shroom3, Sik3, Slc22a17,
Slc24a2, Slc24a4, Slc38a1, Slc38a6, Slc4a4, Slc4a8, Sltm, Smyd3, Sntg1, Snx27, Sobp, Son, Sox5, Sox6, Sox9, Sparcl1, Spata13, Spata17, Spef2, Spock1, Spock3, Sptan1, Srgap2, Srpk2, Ssbp2,
Ssbp3, St3gal6, St6gal1, Stim2, Stk32a, Stox2, Strbp, Swt1, Sybu, Synpr, Syt11, Tab2, Tax1bp1, Tbc1d32, Tbc1d5, Tenm2, Tenm4, Tgfbr2, Thrb, Timp3, Tjp2, Tmed9, Tmem108, Tmem164, Tmem178b,
Tmem245, Tmem67, Tmx4, Tnik, Tnrc6c, Togaram2, Tom1l1, Tom1l2, Tpm1, Tprkb, Trpc1, Ttc14, Ttc17, Ttc8, Ttll3, Ttll8, Ttr, Txlng, Ube2e2, Ube2w, Ubn2, Ubr5, Ubxn11, Ubxn2b, Unc79,
Upf3b, Usp24, Usp34, Vti1a, Wars2, Wdfy3, Wdr17, Wdr20, Wdr7, Wnk2, Wwc1, Xylt1, Zc2hc1a, Zc3h12c, Zfand4, Zfand5, Zzz3
